# Celecoxib-100 uM in DMSO-Rat-Primary rat hepatocytes-0.67d

Organism: Rattus norvegicus
Source: Enrichr library DrugMatrix
Set type: genes differentially expressed in rat or human cells and tissues after a compound
Resource: https://ntp.niehs.nih.gov/drugmatrix/

Up-regulated or higher (305):
Rpl10, Ets2, Casp4, Arl8b, Rbm10, Exosc4, Cyp3a23-3a1, Mrfap1, Ppp2ca, Hspb8, Npm1, Ivns1abp, Dohh, Prps1, Mrto4, Rpl39, Fetub, Fbxo9, Tmed7, Tceal8, Etf1, Acbd3, Trir, Tcp1, Hbs1l,
Sars1, Skap2, Aldh3a2, Bzw2, Oser1, Serp1, Ldha, Glmp, Scamp4, Hmox1, Dus1l, Larp7, Nsun2, Naxd, LOC302085, Ldhal1, Pelo, Copg1, Mgst1, Rps10, Dnajc3, Fkbp1a, Prdx2, Tars1, Ssr2,
Rhoa, Sephs2, Slpi, Tmem41a, Arf4, Rps11, Herpud1, Cisd1, Sae1, Srp68, Akr7a3, Msmo1, Abcc2, Mlec, Erlin1, Cdkn1a, Gars1, Hnrnpa1, Btf3, Creld2, Rnh1, Armc10, Ppp1cb, Rcl1, Eif5,
Gadd45a, Hikeshi, Ugt2b15, Dnajb9, Cox5a, Pgam1, Cops4, Nubp1, Ywhag, Map2k1, Atp6ap2, Gdi2, Gar1, Lgals3, Atp5mc2, Sumo3, Lonp1, Glod5, Mrps7, Arih1, Chkb, Cdc50a, Slc25a3, Use1, Ubqln1,
Nr0b2, Plpp5, Mogs, Hp, Atp5mc1, Eif2s2, Dnase2b, Gc, Slc3a2, Nfe2l2, Ccng1, Copb2, Tmed10, Manf, Slc31a1, Nme6, Sigmar1, Minpp1, Itgb1, Yae1, Atp6v1f, Rps20, Spcs3, Cyb5a, H1f0,
Atad1, Armcx3, Timm17a, Grhpr, Abcf1, Kansl2, Ergic1, Hspa8, Serpina3m, Mbd3, Sccpdh, Eif2d, Ddx1, Smim7, Fam111a, Fads3, Tnfrsf12a, Ran, Wdr83os, Tbca, Cnn3, Srm, Itih4, Pgrmc1, Ephx1,
Phb2, Sdhb, Tsn, Atp5f1d, Ssr3, Tardbp, Mrpl16, Bud31, Rps6, Vdac2, Tsc22d1, Dph3, Txndc12, Casp7, Ube2g2, Yipf5, Pdia4, Cfi, Yars1, C1h11orf58, Akr1c14, Shfl, Cyb5b, Asns, Guk1,
Selenow, Sdf2l1, Hadhb, Stbd1, Cth, Pgk1, RGD1565157, Plekhb2, Mtor, Tmem205, Ttc1, Iars1, Olig1, Kdelr2, Pole4, Phlda3, Uxt, Ppa1, Rab11b, Gnb1, Gstm1, Gsta3, Syvn1, Ltap1, Ctsf, Rnps1,
Ybx3, Atp1b3, Nomo1, Sec23b, Ibsp, Pacc1, Pccb, Ssr1, Gpnmb, Ppm1b, Ube2j1, Ndufb10, Hbp1, Hspa5, Ccdc47, Ifrd1, Comtd1, Mrpl10, RGD1564906, Tmem254, Ptgr1, Gnpnat1, Tprg1l, Parl, Suclg1,
Psph, Acaa2, Ppp1r15a, C1qbp, Eef1g, Adi1, Pmm2, Abhd2, Tat, Rab5a, Atp5po, Tmbim6, Rpl29, Cycs, Zfp36l1, Plat, Eif4a1, Cope, Pabir1, Rraga, Gtpbp2, Cacul1, Puf60, Rps3a, Zwint,
Chac1, Tpp1, Hnrnpf, Canx, Osbpl9, Pecr, Tmem147, Prdx1, Arpin, Tmed2, Abcf2, Uso1, Rab5if, Ap1ar, Gnai3, Gsta2, C4bpa, Cnppd1, Rbm8a, Psmd9, Magt1, Orm1, Alg5, Fth1, Rack1,
P4hb, Smim14, RGD1563521, Lcn2, Sec22b, Mrps18b, Wdr12, Glul, Psat1, Usp3, Srxn1, Aatf, Pitpnb, Eef1b2, Srsf5, Chordc1, Akr1a1, Xpo1, Arl2bp, Psme3, Litaf, Tsku, Ube2f, Cyp2c6, Rsad2,
Lars1, Eif3g, Ctsd, Eif2s1

Down-regulated or lower (295):
Abcc1, Acadl, Acta1, Acta2, Adm, Adora3, Adtrp, Agrn, Alb, Alcam, Anapc11, Ang, Apcs, Apoa1, Apoa2, Apoc1, Apoe, Arhgap8, Arrdc1, Asgr1, Atp5f1a, Atp5mc3, Avpr1a, B3galnt1, Babam2,
Bcap31, Bmp1, Bnip3l, Brms1, Bsg, Btg2, C13h1orf115, C1h19orf12, Ca3, Calm2, Calm3, Cav1, Ccl2, Ccni, Cd276, Cd302, Cd63, Cdh1, Cdh17, Cdk11bl1, Cdo1, Cdv3l1, Cfl1, Cib1, Cidea,
Cideb, Comt, Cox17, Cp, Cpne3, Cpq, Cr1l, Creg1, Crym, Ctsl, Cxcl1, Cxcl11, Cxcl16, Cxcl9, Cxxc5, Cyp26b1, Cyp2a2, Cyp2e1, Dclre1a, Ddx24, Ddx27, Depp1, Dhrs1, Dio3, Dnlz,
Dnpep, Dram2, Dync1i2, Dynll1, Ebpl, Eef2, Egln1, Eif3a, Eif4e2, Ero1a, F10, Fabp1, Fabp7, Fbxl5, Fcgrt, Flna, Frk, Furin, Gbe1, Gclc, Gnmt, Gpm6a, Gstt3, Havcr1, Hdhd5,
Hmgn1, Hnrnpm, Hprt1, Hrg, Hsbp1, Hsd17b6, HSD3B, Ilk, Itih3, Itm2c, Jtb, Kank1, Kcna2, Khk, Klf6, Pnp, Lamp1, Lamtor2, LOC100125365, LOC100910973, LOC120101643, LOC685548, Lsr, Lurap1l, Lypla2,
Map3k12, Med25, Mgat1, Mgat4b, Mier1, Mkln1, Mpc1, Mpnd, Mpp1, Mrpl41, Mrpl45, Mrpl53, Mrps12, Mrps35, Msrb1, Mtch2, Myadm, Myo9b, Naxe, Ndufa3, Ndufb7, Nedd4, Net1, Ninj1, Nipsnap3a,
Nit1, Nme2, Nrep, Nsa2, Ntaq1, Nupr1, Osgin1, Pacsin3, Palm2akap2, Park7, Pbld1, Pcbp1, Pdlim1, Pgap6, Pigr, Plbd2, Plcg1, Plin3, Pnrc1, Pon1, Popdc2, Ppfibp1, Prelid1, Prph, Psma4,
Psma6, Psmb10, Psmb3, Psmb7, Psmc1, Psmd11, Psme2, Pts, Pttg1ip, Rab11a, Rab17, Rarres2, Rbbp7, Rbis, Rbm22, Rbp1, RGD1309362, Rhoc, Rnase4, Rnf10, Rnf128, Rnf130, Rnls, Rpl23, Rpl32,
Rpl6, Rpp14, Rps15, Rps17, Rps19, Rps8, Rras, Rrp7a, S100a13, S100a16, Scarb1, Selenof, Selenop, Serpina10, Serpina3c, Serpina3n, Serping1, Sert1, Sft2d2, Skic8, Slc22a1, Slc22a18, Slc31a2, Slc39a4, Slc40a1,
Slc4a4, Smox, Snw1, Sod1, Sod2, Son, Sorbs2, Spp2, Sptbn1, Sqor, Srd5a1, Srrm2, Stap2, Stmp1, Sult1a1, Sult1e1, Swi5, Tagln, Tagln2, Tecpr1, Tes, Tgm2, Tjp2, Tln1, Tmed9,
Tmem128, Tmem14c, Tmem176a, Tmem183a, Tmem43, Tmem50a, Tnfaip1, Tpm4, Tpt1, Trak2, Trappc1, Trappc13, Triobp, Tsc22d2, Tsc22d4, Tsen34, Ttn, Txn1, Uba2, Ubr7, Ugp2, UGT1A6, Upb1, Uqcrh, Urah,
Urod, Usp5, Vamp5, Vdac3, Vegfa, Vmp1, Vps9d1, Vtn, Wbp1l, Wbp2, Wdfy1, Wdr1, Wfdc2, Wsb2, Ythdf3, Ywhah, Zeb1, Zfand6, Zfc3h1, Znrf1
